Gene set: Pexidartinib (hydrochloride)_SK-MEL-2
Species: Homo sapiens
Database: Harmonizome dataset Tahoe Therapeutics Tahoe 100M Perturbation Atlas
Description: Pexidartinib (hydrochloride) perturbation in SK-MEL-2 cell line (Tahoe Therapeutics)
Set type: drug perturbation
Association: gene-drug perturbation associations by differential expression of gene following drug perturbation
Measurement: gene expression by RNA-seq

Increased expression (100):
FN1 IMMP2L FNDC3B CHST11 NRG3 FMN1 PRELID2 GBE1 RAD51B FHIT TENM1 IGFBP3 LSAMP LEF1 LINGO2 KAZN YEATS2 FLNA EYA1 ICAM1 CLEC2D MAML3 PHF21A FRMD4A IL1RAP
MACROD2 BIRC6 BRWD3 CNIH3 MDGA2 INPP5F PTPN12 RBMS3 KMT2C EXOC4 FGGY KLF7 PRKCSH BHLHE40 ITGB5 BABAM2 WDPCP COA1 BNIP3L LRMDA DCBLD2 SREBF2 WWOX PFKFB4 ERO1A
CCDC14 ZNF292 NPAS2 BACE2 CDH13 FAM13A LPP HPCAL1 FNIP1 CNKSR3 IGF2BP2 CCDC91 CAPRIN1 FHIP1A CDK6 ACSS3 CADM1 MSI2 HIBADH NDRG1 HDAC9 MEF2A HERC3 SEPTIN9 PIAS2
HUWE1 TBC1D5 SMAD3 FYN ASCC3 CEP85L SLC20A1 RPS2 PEA15 RALGAPA1 BCKDHB DST CFAP20DC AMPD3 SERPINE1 SPTBN1 SEC24A ITGA3 MBD5 ST6GAL1 GPR137B MAGI2 FAM78B AKAP9 TMEM45A

Decreased expression (100):
- VIM (vimentin)
- GAPDH (glyceraldehyde-3-phosphate dehydrogenase)
- UBC (ubiquitin C)
- HSPA5 (heat shock protein family A (Hsp70) member 5)
- HSP90AB1 (heat shock protein 90 alpha family class B member 1)
- TM4SF1 (transmembrane 4 L six family member 1)
- PTMA (prothymosin alpha)
- ENO1 (enolase 1)
- SERPINA3 (serpin family A member 3)
- TMSB10 (thymosin beta 10)
- RPS27A (ribosomal protein S27a)
- ANKRD1 (ankyrin repeat domain 1)
- CTNNA1 (catenin alpha 1)
- SQSTM1 (sequestosome 1)
- PKM (pyruvate kinase M1/2)
- RPS3 (ribosomal protein S3)
- NPM1 (nucleophosmin 1)
- HSP90AA1 (heat shock protein 90 alpha family class A member 1)
- HSP90B1 (heat shock protein 90 beta family member 1)
- RPS6 (ribosomal protein S6)
- AHNAK (AHNAK nucleoprotein)
- RPL23 (ribosomal protein L23)
- CANX (calnexin)
- HNRNPA2B1 (heterogeneous nuclear ribonucleoprotein A2/B1)
- RHOA (ras homolog family member A)
- CTTN (cortactin)
- NUCKS1 (nuclear casein kinase and cyclin dependent kinase substrate 1)
- TPM3 (tropomyosin 3)
- RPLP1 (ribosomal protein lateral stalk subunit P1)
- EMP1 (epithelial membrane protein 1)
- PPFIA1 (PPFI scaffold protein A1)
- RPS13 (ribosomal protein S13)
- PRRC2C (proline rich coiled-coil 2C)
- ST13 (ST13 Hsp70 interacting protein)
- ARL6IP1 (ARL6 interacting reticulophagy regulator 1)
- HSPA9 (heat shock protein family A (Hsp70) member 9)
- POTEF (POTE ankyrin domain family member F)
- PCBP2 (poly(rC) binding protein 2)
- XRCC6 (X-ray repair cross complementing 6)
- APOD (apolipoprotein D)
- MT2A (metallothionein 2A)
- RPL36A (ribosomal protein L36a)
- HNRNPU (heterogeneous nuclear ribonucleoprotein U)
- TXNRD1 (thioredoxin reductase 1)
- ABL2 (ABL proto-oncogene 2, non-receptor tyrosine kinase)
- RASAL2 (RAS protein activator like 2)
- NAP1L1 (nucleosome assembly protein 1 like 1)
- S100A9 (S100 calcium binding protein A9)
- ASH1L (ASH1 like histone lysine methyltransferase)
- RPS21 (ribosomal protein S21)
- RPLP2 (ribosomal protein lateral stalk subunit P2)
- DNAJA1 (DnaJ heat shock protein family (Hsp40) member A1)
- RPL34 (ribosomal protein L34)
- TPT1 (tumor protein, translationally-controlled 1)
- DNAJC5 (DnaJ heat shock protein family (Hsp40) member C5)
- MCL1 (MCL1 apoptosis regulator, BCL2 family member)
- LOC112694756 (uncharaterized LOC112694756)
- RPS24 (ribosomal protein S24)
- ZFAND3 (zinc finger AN1-type containing 3)
- MAP4 (microtubule associated protein 4)
- RPL19 (ribosomal protein L19)
- B2M (beta-2-microglobulin)
- CALM2 (calmodulin 2)
- RPS8 (ribosomal protein S8)
- RPS23 (ribosomal protein S23)
- CALU (calumenin)
- RPS15 (ribosomal protein S15)
- S100A10 (S100 calcium binding protein A10)
- RPL31 (ribosomal protein L31)
- RPL15 (ribosomal protein L15)
- EIF4A1 (eukaryotic translation initiation factor 4A1)
- IER3 (immediate early response 3)
- RPL12 (ribosomal protein L12)
- RHEB (Ras homolog, mTORC1 binding)
- HLA-E (major histocompatibility complex, class I, E)
- LMNA (lamin A/C)
- LRRFIP1 (LRR binding FLII interacting protein 1)
- GOLGA4 (golgin A4)
- VMP1 (vacuole membrane protein 1)
- MYH9 (myosin heavy chain 9)
- ANXA2 (annexin A2)
- RPL8 (ribosomal protein L8)
- RPL32 (ribosomal protein L32)
- ARID4B (AT-rich interaction domain 4B)
- CLIC4 (CLIC family member 4)
- SP100 (SP100 nuclear body protein)
- DEK (DEK proto-oncogene)
- MAP1LC3B (microtubule associated protein 1 light chain 3 beta)
- CTNNB1 (catenin beta 1)
- H3-3B (H3.3 histone B)
- EIF1 (eukaryotic translation initiation factor 1)
- ACTN4 (actinin alpha 4)
- TPI1 (triosephosphate isomerase 1)
- IPO7 (importin 7)
- ERC2 (ELKS/RAB6-interacting/CAST family member 2)
- RPL38 (ribosomal protein L38)
- RPL28 (ribosomal protein L28)
- HNRNPH1 (heterogeneous nuclear ribonucleoprotein H1)
- RSL1D1 (ribosomal L1 domain containing 1)
- CHD4 (chromodomain helicase DNA binding protein 4)
